Set: BRD-A19037878_trichostatin A_SW620_6.0_h_10.0_um
Species: Homo sapiens
Database: Harmonizome dataset LINCS L1000 CMAP Signatures of Differentially Expressed Genes for Small Molecules
Set type: small molecule perturbation
Association: gene-small molecule associations by differential expression of gene following small molecule perturbation
Measurement: gene expression by L1000 assay

Increased expression (137):
- MGST3 (microsomal glutathione S-transferase 3)
- 1060P11.3
- AAMDC (adipogenesis associated Mth938 domain containing)
- CD55 (CD55 molecule (Cromer blood group))
- GSDMB (gasdermin B)
- PBXIP1 (PBX homeobox interacting protein 1)
- GAS1 (growth arrest specific 1)
- HMG20B (high mobility group 20B)
- CD14 (CD14 molecule)
- RNF130 (ring finger protein 130)
- BTG2 (BTG anti-proliferation factor 2)
- SNN (stannin)
- IGKV1-5 (immunoglobulin kappa variable 1-5)
- DCTN3 (dynactin subunit 3)
- H2AZ2 (H2A.Z variant histone 2)
- DKK3 (dickkopf Wnt signaling pathway inhibitor 3)
- HSD17B2 (hydroxysteroid 17-beta dehydrogenase 2)
- VAMP3 (vesicle associated membrane protein 3)
- GDPD5 (glycerophosphodiester phosphodiesterase domain containing 5)
- EIF5A (eukaryotic translation initiation factor 5A)
- SORL1 (sortilin related receptor 1)
- CCN2 (cellular communication network factor 2)
- MSRB1 (methionine sulfoxide reductase B1)
- LRCH4 (leucine rich repeats and calponin homology domain containing 4)
- LYPD1 (LY6/PLAUR domain containing 1)
- TAX1BP1 (Tax1 binding protein 1)
- CD164 (CD164 molecule)
- BIK (BCL2 interacting killer)
- IGHD (immunoglobulin heavy constant delta)
- CLDN10 (claudin 10)
- SLC2A6 (solute carrier family 2 member 6)
- UCP2 (uncoupling protein 2)
- DUSP10 (dual specificity phosphatase 10)
- EPAS1 (endothelial PAS domain protein 1)
- RARRES1 (retinoic acid receptor responder 1)
- AZGP1 (alpha-2-glycoprotein 1, zinc-binding)
- ATF3 (activating transcription factor 3)
- ATP6V0D1 (ATPase H+ transporting V0 subunit d1)
- PLA2G15 (phospholipase A2 group XV)
- CHI3L1 (chitinase 3 like 1)
- IGKV4-1 (immunoglobulin kappa variable 4-1)
- FN1 (fibronectin 1)
- WIPF2 (WAS/WASL interacting protein family member 2)
- PTPRF (protein tyrosine phosphatase receptor type F)
- CLDN3 (claudin 3)
- FOXO4 (forkhead box O4)
- WIPI1 (WD repeat domain, phosphoinositide interacting 1)
- MT1E (metallothionein 1E)
- IGHM (immunoglobulin heavy constant mu)
- MYBL1 (MYB proto-oncogene like 1)
- CCN1 (cellular communication network factor 1)
- IGFBP5 (insulin like growth factor binding protein 5)
- JUN (Jun proto-oncogene, AP-1 transcription factor subunit)
- KLK5 (kallikrein related peptidase 5)
- CITED2 (Cbp/p300 interacting transactivator with ED-rich tail 2)
- ITM2C (integral membrane protein 2C)
- IFI6 (interferon alpha inducible protein 6)
- NCOA3 (nuclear receptor coactivator 3)
- CSRP1 (cysteine and glycine rich protein 1)
- IQGAP1 (IQ motif containing GTPase activating protein 1)
- FDFT1 (farnesyl-diphosphate farnesyltransferase 1)
- GAS6 (growth arrest specific 6)
- EDN1 (endothelin 1)
- GLRX (glutaredoxin)
- NPTX2 (neuronal pentraxin 2)
- FAM117A (family with sequence similarity 117 member A)
- PRKCD (protein kinase C delta)
- TYROBP (transmembrane immune signaling adaptor TYROBP)
- IDI1 (isopentenyl-diphosphate delta isomerase 1)
- RGS10 (regulator of G protein signaling 10)
- TUBA1A (tubulin alpha 1a)
- HSPA1A (heat shock protein family A (Hsp70) member 1A)
- RAD9A (RAD9 checkpoint clamp component A)
- SCGB1D2 (secretoglobin family 1D member 2)
- NOTCH1 (notch receptor 1)
- TOB1 (transducer of ERBB2, 1)
- MT1G (metallothionein 1G)
- CREB3L2 (cAMP responsive element binding protein 3 like 2)
- MICAL1 (microtubule associated monooxygenase, calponin and LIM domain containing 1)
- ENAH (ENAH actin regulator)
- PON3 (paraoxonase 3)
- PTPN1 (protein tyrosine phosphatase non-receptor type 1)
- CIB1 (calcium and integrin binding 1)
- TLE4 (TLE family member 4, transcriptional corepressor)
- SDC1 (syndecan 1)
- ROGDI (rogdi atypical leucine zipper)
- SFRP1 (secreted frizzled related protein 1)
- NOSIP (nitric oxide synthase interacting protein)
- TRIM2 (tripartite motif containing 2)
- SCPEP1 (serine carboxypeptidase 1)
- DHRS2 (dehydrogenase/reductase 2)
- IPO13 (importin 13)
- GRHPR (glyoxylate and hydroxypyruvate reductase)
- JCHAIN (joining chain of multimeric IgA and IgM)
- BNIP3L (BCL2 interacting protein 3 like)
- HEPH (hephaestin)
- MT1X (metallothionein 1X)
- COL11A1 (collagen type XI alpha 1 chain)
- DCN (decorin)
- GADD45B (growth arrest and DNA damage inducible beta)
- ISG15 (ISG15 ubiquitin like modifier)
- TMSB15A (thymosin beta 15A)
- GABRP (gamma-aminobutyric acid type A receptor subunit pi)
- CORO1A (coronin 1A)
- H1-2 (H1.2 linker histone, cluster member)
- PEG10 (paternally expressed 10)
- CAMK2N1 (calcium/calmodulin dependent protein kinase II inhibitor 1)
- TIMP3 (TIMP metallopeptidase inhibitor 3)
- SLC1A1 (solute carrier family 1 member 1)
- ADAM9 (ADAM metallopeptidase domain 9)
- ST6GALNAC5 (ST6 N-acetylgalactosaminide alpha-2,6-sialyltransferase 5)
- ALOX5AP (arachidonate 5-lipoxygenase activating protein)
- GUK1 (guanylate kinase 1)
- PCSK5 (proprotein convertase subtilisin/kexin type 5)
- PCK1 (phosphoenolpyruvate carboxykinase 1)
- SERPINA5 (serpin family A member 5)
- DGKA (diacylglycerol kinase alpha)
- ALOX15B (arachidonate 15-lipoxygenase type B)
- RAB11FIP1 (RAB11 family interacting protein 1)
- CAP1 (cyclase associated actin cytoskeleton regulatory protein 1)
- IGLJ3 (immunoglobulin lambda joining 3)
- KRT7 (keratin 7)
- RAP1GAP (RAP1 GTPase activating protein)
- CD9 (CD9 molecule)
- SLC24A3 (solute carrier family 24 member 3)
- FCER1G (Fc epsilon receptor Ig)
- LPIN1 (lipin 1)
- IGLV2-23 (immunoglobulin lambda variable 2-23)
- VCL (vinculin)
- VNN1 (vanin 1)
- NDRG1 (N-myc downstream regulated 1)
- IL17RB (interleukin 17 receptor B)
- GNAI2 (G protein subunit alpha i2)
- INHBA (inhibin subunit beta A)
- PAPSS2 (3'-phosphoadenosine 5'-phosphosulfate synthase 2)
- PROM1 (prominin 1)
- OLFM4 (olfactomedin 4)

Decreased expression (129):
- AK4 (adenylate kinase 4)
- AKAP8 (A-kinase anchoring protein 8)
- ALDH1A1 (aldehyde dehydrogenase 1 family member A1)
- ALDH3A1 (aldehyde dehydrogenase 3 family member A1)
- ALDH5A1 (aldehyde dehydrogenase 5 family member A1)
- ANP32B (acidic nuclear phosphoprotein 32 family member B)
- ARL4A (ARF like GTPase 4A)
- ARPP19 (cAMP regulated phosphoprotein 19)
- ATF1 (activating transcription factor 1)
- ATP13A3 (ATPase 13A3)
- ATP6V0E1 (ATPase H+ transporting V0 subunit e1)
- C6orf62 (chromosome 6 open reading frame 62)
- CA12 (carbonic anhydrase 12)
- CBFB (core-binding factor subunit beta)
- CD24 (CD24 molecule)
- CETN3 (centrin 3)
- CHRDL1 (chordin like 1)
- COXFA4L2 (cytochrome c oxidase hypoxia associated subunit FA4L2)
- CRYAB (crystallin alpha B)
- CST7 (cystatin F)
- CTBP1 (C-terminal binding protein 1)
- CXCL14 (C-X-C motif chemokine ligand 14)
- DCLK1 (doublecortin like kinase 1)
- DCTD (dCMP deaminase)
- DEFB4A (defensin beta 4A)
- DKK1 (dickkopf Wnt signaling pathway inhibitor 1)
- ECPAS (Ecm29 proteasome adaptor and scaffold)
- EIF4B (eukaryotic translation initiation factor 4B)
- ELOVL6 (ELOVL fatty acid elongase 6)
- ENOSF1 (enolase superfamily member 1)
- EREG (epiregulin)
- FABP5 (fatty acid binding protein 5)
- FAM216A (family with sequence similarity 216 member A)
- FOSL1 (FOS like 1, AP-1 transcription factor subunit)
- GABPB1 (GA binding protein transcription factor subunit beta 1)
- GBE1 (1,4-alpha-glucan branching enzyme 1)
- GNPDA1 (glucosamine-6-phosphate deaminase 1)
- GPX2 (glutathione peroxidase 2)
- GSAP (gamma-secretase activating protein)
- GYG1 (glycogenin 1)
- HEY1 (hes related family bHLH transcription factor with YRPW motif 1)
- HMGA2 (high mobility group AT-hook 2)
- HNRNPD (heterogeneous nuclear ribonucleoprotein D)
- HNRNPH1 (heterogeneous nuclear ribonucleoprotein H1)
- HSPB8 (heat shock protein family B (small) member 8)
- IGF1R (insulin like growth factor 1 receptor)
- IGFBP4 (insulin like growth factor binding protein 4)
- IPO5 (importin 5)
- IRAK1 (interleukin 1 receptor associated kinase 1)
- JADE2 (jade family PHD finger 2)
- KCNJ15 (potassium inwardly rectifying channel subfamily J member 15)
- KCNJ16 (potassium inwardly rectifying channel subfamily J member 16)
- KEAP1 (kelch like ECH associated protein 1)
- LEPR (leptin receptor)
- LRRFIP1 (LRR binding FLII interacting protein 1)
- MCTP1 (multiple C2 and transmembrane domain containing 1)
- MET (MET proto-oncogene, receptor tyrosine kinase)
- MLLT11 (MLLT11 transcription factor 7 cofactor)
- MLPH (melanophilin)
- MRPS30 (mitochondrial ribosomal protein S30)
- MYO5C (myosin VC)
- NBN (nibrin)
- NEFL (neurofilament light chain)
- NFKBIA (NFKB inhibitor alpha)
- NPY1R (neuropeptide Y receptor Y1)
- NRN1 (neuritin 1)
- NSMAF (neutral sphingomyelinase activation associated factor)
- NTRK2 (neurotrophic receptor tyrosine kinase 2)
- NUCKS1 (nuclear casein kinase and cyclin dependent kinase substrate 1)
- NUP62 (nucleoporin 62)
- OBSL1 (obscurin like cytoskeletal adaptor 1)
- PAICS (phosphoribosylaminoimidazole carboxylase and phosphoribosylaminoimidazolesuccinocarboxamide synthase)
- PDGFA (platelet derived growth factor subunit A)
- PDZD8 (PDZ domain containing 8)
- PDZK1 (PDZ domain containing 1)
- PER2 (period circadian regulator 2)
- PHLDA1 (pleckstrin homology like domain family A member 1)
- PIGP (phosphatidylinositol glycan anchor biosynthesis class P)
- PLK1 (polo like kinase 1)
- PRR7 (proline rich 7, synaptic)
- PTX3 (pentraxin 3)
- PUS7 (pseudouridine synthase 7)
- RAD23B (RAD23 nucleotide excision repair protein B)
- RCN1 (reticulocalbin 1)
- RGS5 (regulator of G protein signaling 5)
- RPL27A (ribosomal protein L27a)
- RPP25 (ribonuclease P/MRP subunit p25)
- RPS11 (ribosomal protein S11)
- SENP6 (SUMO specific peptidase 6)
- SEPHS1 (selenophosphate synthetase 1)
- SERPINB1 (serpin family B member 1)
- SF3B3 (splicing factor 3b subunit 3)
- SFN (stratifin)
- SLC25A15 (solute carrier family 25 member 15)
- SLC35F2 (solute carrier family 35 member F2)
- SLC39A8 (solute carrier family 39 member 8)
- SLC7A1 (solute carrier family 7 member 1)
- SLC7A11 (solute carrier family 7 member 11)
- SLCO4A1 (solute carrier organic anion transporter family member 4A1)
- SNRPE (small nuclear ribonucleoprotein polypeptide E)
- SORD (sorbitol dehydrogenase)
- SOX4 (SRY-box transcription factor 4)
- SPINK5 (serine peptidase inhibitor Kazal type 5)
- SPRR3 (small proline rich protein 3)
- SPRY2 (sprouty RTK signaling antagonist 2)
- SUV39H1 (SUV39H1 histone lysine methyltransferase)
- TBL1X (transducin beta like 1 X-linked)
- TCERG1 (transcription elongation regulator 1)
- TFF1 (trefoil factor 1)
- TGFBR2 (transforming growth factor beta receptor 2)
- TJP2 (tight junction protein 2)
- TLCD3A (TLC domain containing 3A)
- TM4SF1 (transmembrane 4 L six family member 1)
- TMX4 (thioredoxin related transmembrane protein 4)
- TRAF5 (TNF receptor associated factor 5)
- TSC22D1 (TSC22 domain family member 1)
- TSPAN8 (tetraspanin 8)
- UBE2E1 (ubiquitin conjugating enzyme E2 E1)
- UBE2E3 (ubiquitin conjugating enzyme E2 E3)
- UPK1B (uroplakin 1B)
- USP1 (ubiquitin specific peptidase 1)
- USP22 (ubiquitin specific peptidase 22)
- WDR43 (WD repeat domain 43)
- WEE1 (WEE1 G2 checkpoint kinase)
- WSB2 (WD repeat and SOCS box containing 2)
- XPO7 (exportin 7)
- YWHAE (tyrosine 3-monooxygenase/tryptophan 5-monooxygenase activation protein epsilon)
- ZBTB38 (zinc finger and BTB domain containing 38)
- ZHX2 (zinc fingers and homeoboxes 2)
